Gene list: OPN4 knockdown 96h A549
Species: Homo sapiens
Database: Enrichr library L1000 Kinase and GPCR Perturbations
Set type: genes differentially expressed after knockdown, knockout, mutation or overexpression of the named gene
Resource: https://clue.io/

Up-regulated or higher (300):
ABHD6, ADAM18, ADAMTS20, ADARB2, ADCY9, ADRA1A, AFF2, AIM2, AKAP3, ALDOC, ALMS1, ALOX15, ANKRD34C, ANKRD36BP2, APBB1IP, ARMC9, ASB4, ATP1A3, ATP8B3, BCL2L2, BET1L, BLZF1, BTC, BTF3, C1orf54,
C3orf36, C5AR2, CA5B, CACNA1C, CACNA1E, CARD9, CAT, CCDC71, CD22, CDADC1, CDKL1, CDV3, CEBPE, CHAT, CHMP5, CLOCK, CNGB3, CNKSR2, CNOT2, CNOT4, CPSF1, CRELD1, CSN2, CSNK1D, CSNK1G1,
CYLC1, DDX4, DELEC1, DIAPH2-AS1, DKFZP547G183, DMC1, DMPK, DOC2A, DRC11, DRD1, DRD4, DTNA, DYNC2I1, EGFL7, EIF5B, EML2, ERC2-IT1, ETV2, ETV3, ETV6, FABP6, FAM224A, FGF22, FLJ11292, FOLR3,
FOXB1, FRMPD4, FUT9, FZD8, GABRA6, GABRG2, GALR1, GAPDH, GCNT4, GFM1, GFRA1, GK2, GLP1R, GLRA1, GNAO1, GOLGA6A, GPR162, GPR4, GPR75, GPR85, GPX5, GRIA3, GRIK3, GRM1, GRM7,
H1-5, H2AC15, H2BC3, H3C6, H4C1, H4C13, HEXA-AS1, HIC2, HK1, HOXA6, HOXB8, HP, HRH4, HTR7P1, IDUA, IFNA1, IFNA2, IGHV5-78, IMPG2, INTS1, KIF24, KIF2A, KIR3DX1, KLF17P1, KRT12,
KRTAP4-7, LCOR, LGALS13, LIM2, LIMD2, LOC100127886, LOC100130331, LOC100287483, LOC100294145, LOC647070, LPAR4, LRRC19, LY6G6E, MAD1L1, MAG, MAGEB3, MAGEC1, MAGIX, MAML3, MAP1S, MAPK11, MAPRE3, MATN1, MGC12488, MLNR,
MMP27, MOGAT2, MRPL41, MSH4, MSI1, MTRF1L, MYF5, MYH1, MYL12B, MYO15A, MYO1F, NAP1L2, NDUFAF7, NR2E1, NSUN7, ONECUT1, OR2B2, OR2H2, OR2W1, OR3A1, OR6A2, OR7C1, OSBPL2, PARP4, PCDH11X,
PCDH11Y, PDE12, PDE6A, PEX5L, PGR, PJA1, PLA2G2E, PLAAT2, PNLIPRP2, PNMT, PNO1, PPEF2, PPIAL4A, PPY2P, PRDM10, PRKACB, PRMT8, PRUNE2, PRY, PSG11, PSG6, PSPH, PTPRR, PURG, QTGAL,
RAB33A, RAC3, RAD21L1, RADX, RAVER2, RBL2, RBM12B-AS1, RBM26, REN, RFPL1S, RFX3, RGP1, RGS3, RGS5, RIBC2, RIT2, RNF17, RNF32, RNF34, ROCK2, RPS6, RPS6KA6, RS1, RSF1, RUNX2,
S1PR5, SEC14L4, SEPTIN4, SH3BGR, SIGLEC8, SIRT5, SLC19A4P, SLC25A30, SLC2A4, SLC35E3, SLC35F5, SLC52A1, SLC6A9, SLCO1B1, SMCP, SMG7-AS1, SMIM2, SNAI1, SNX15, SOX1, SOX17, SOX30, SPACA1, SPAG8, SPATA31C2,
SPICE1, SPSB3, SQSTM1, SSTR3, ST3GAL1, SYNM, TBC1D29P, TBX1, TBX6, TGFB2, TIAM2, TLE2, TMEM151B, TMEM177, TNNI3K, TNP2, TONSL, TPM4, TRIM48, TRPC5, TRPC7, TXNIP, UBQLN4, UNC13A, USB1,
USP36, UST, VHL, VN1R1, VPS9D1, VSX1, WDR45B, WIPI1, WNT8B, WRNIP1, WSCD2, YIPF4, ZBED4, ZFPL1, ZNF155, ZNF214, ZNF221, ZNF254, ZNF287, ZNF355P, ZNF362, ZNF471, ZNF493, ZNF721, ZXDB

Down-regulated or lower (300):
STAT2, PPP6R3, ZBTB14, RTCB, BBS7, CAPZB, KLHL27, NDUFA2, ARHGEF11, CWF19L1, TTPA, ZWINT, CACNG1, METTL2B, CYP20A1, RPL3, EPN1, EXOSC2, RNPEP, BAG6, POTEKP, TRIB3, SAP30L, CNNM3, METTL13,
ENG, CDC37L1, ANAPC2, SLC37A4, GPRIN2, SMG6, SLC31A1, PSMB6, CYREN, THAP10, UPF1, UNC13B, CTDP1, RHOBTB2, FURIN, ARAF, TRIM33, BLMH, NCOA1, KIAA0319L, BRD1, PBLD, BTRC, RPL24, GOLGA4,
TNRC6B, MKS1, PLS1, MTG1, CTC1, TGFBRAP1, TKT, SETD4, ARMC8, SNX4, PRKAA1, HOXA11, MED22, SSX3, GAMT, BORCS8, CD37, APTX, MTMR9, GHR, AFG2B, CTSL, RPS8, SPHK1, FANCC,
ZNF142, PSMC1, DPF2, SLC4A2, DNAJC9, GSTCD, RABIF, PCF11, TROAP, LENEP, COX16, UMPS, SLC68A1, COBLL1, NIPSNAP1, TBC1D13, BRD7P3, PSMB10, RFC5, CCSER2, IKZF4, RABGGTA, GINS3, FAM66D, HNRNPC,
TRAK2, BBLN, SEC22A, CIAPIN1, ANTXR1, GPATCH8, SZT2, AURKAIP1, MARCKSL1, STOML2, OR12D2, BDH2, KYAT1, SCNN1G, NT5DC2, H2BC9, LOC254896, ADM, CFAP70, CAMTA2, MYD88, SLC5A5, NOS3, GTF3C4, NBR1,
GRAMD4, CLCNKB, FLOT2, ZDHHC6, BIRC5, OSBPL10, POLB, PSMB7, LMO1, SH3BP1, IFT56, COPS5, STEEP1, DNASE1L1, INAVA, CDCA8, CIZ1, DVL3, TMEM185B, ELF3, KARS1, SUPT20H, H2AC14, CPS1-IT1, SETD6,
CDC25A, RPS6KB2, RAD54L2, SASH3, UCP2, TINF2, MTHFD1, DBN1, PLCG1, GRTP1, RMND5B, GPN1, EZH1, COMMD9, MAP2K6, HIPK1, GLRX3, GOSR2, SPRING1, CHAF1B, NOX5, PKP3, UMOD, CDK5RAP2, EXD2,
TEFM, BBS1, POLDIP3, PFKM, FEN1, ABRAXAS2, INTS7, DCAF11, DOCK2, ACOX3, FAM149A, NAA60, MPHOSPH10, WDR55, KLHL28, TEX261, NOL12, ZNF672, SLC17A2, CEP192, DNAJC16, NUP42, F12, LEF1, CCZ1B,
ALKBH4, MICU1, NOL9, RRM1, ARF6, IHH, COPG1, ELN, EVC, TUBG1, ALKBH1, CHCHD3, STYXL1, B3GNT1, CYP3A43, GLI1, WFS1, ARFRP1, G6PD, ITGAE, TYW2, NUP107, THOC1, NFX1, CIC,
CNTLN, PRR3, SPAG5, NUDT13, CENPS, FBXL2, TMEM127, IFT25, DNM2, FAM168B, THOC5, PCYOX1, RPL7A, COL7A1, POGLUT1, NOC2L, TBCCD1, POLR2J2, GDF15, SRP19, UBOX5, RAB3B, TIMM22, CD248, RPS10,
IL17RC, MEX3D, ZFHX2, SEC24C, PLIN2, RBM4B, TRAIP, C1orf159, TRAP1, LEPROTL1, MOSPD3, CTRL, INTS14, HMGA1, SYDE1, TRIM25, SCARA3, H2BC10, CRTAP, ATG13, GMEB1, PATZ1, PTPN6, CENPE, C1orf50,
NLE1, STK16, PEX7, PRKD2, DUSP5, CASP6, MTMR3, CDSN, PSMC3IP, NAP1L4, RPS15, C14orf93, RPL28, HDC, C2orf72, GOLGA1, EDN2, MINK1, ABI2, XRCC5, R3HDM1, ESRP2, DCAF15, EDAR, STRA6
